Gene list: Dexamethasone_NCI-H23
Species: Homo sapiens
Database: Harmonizome dataset Tahoe Therapeutics Tahoe 100M Perturbation Atlas
Description: Dexamethasone perturbation in NCI-H23 cell line (Tahoe Therapeutics)
Set type: drug perturbation
Association: gene-drug perturbation associations by differential expression of gene following drug perturbation
Measurement: gene expression by RNA-seq

Increased expression (100):
- AKAP12 (A-kinase anchoring protein 12)
- GAPDH (glyceraldehyde-3-phosphate dehydrogenase)
- PABPC1 (poly(A) binding protein cytoplasmic 1)
- HSP90AB1 (heat shock protein 90 alpha family class B member 1)
- ERRFI1 (ERBB receptor feedback inhibitor 1)
- TXNRD1 (thioredoxin reductase 1)
- TFPI2 (tissue factor pathway inhibitor 2)
- MT2A (metallothionein 2A)
- KPNA4 (karyopherin subunit alpha 4)
- RTN4 (reticulon 4)
- ELL2 (elongation factor for RNA polymerase II 2)
- YBX3 (Y-box binding protein 3)
- HSPD1 (heat shock protein family D (Hsp60) member 1)
- ATP1B3 (ATPase Na+/K+ transporting subunit beta 3)
- RPS8 (ribosomal protein S8)
- ENO1 (enolase 1)
- RPS3 (ribosomal protein S3)
- RPS6 (ribosomal protein S6)
- CRIM1 (cysteine rich transmembrane BMP regulator 1)
- HSP90AA1 (heat shock protein 90 alpha family class A member 1)
- NAP1L1 (nucleosome assembly protein 1 like 1)
- SLC2A3 (solute carrier family 2 member 3)
- VIM (vimentin)
- RPL12 (ribosomal protein L12)
- NIPBL (NIPBL cohesin loading factor)
- IPO7 (importin 7)
- RPS12 (ribosomal protein S12)
- TPM3 (tropomyosin 3)
- RUSC2 (RUN and SH3 domain containing 2)
- YBX1 (Y-box binding protein 1)
- LDHB (lactate dehydrogenase B)
- SMC4 (structural maintenance of chromosomes 4)
- XPOT (exportin for tRNA)
- PDE4D (phosphodiesterase 4D)
- MKI67 (marker of proliferation Ki-67)
- RPL35A (ribosomal protein L35a)
- PGK1 (phosphoglycerate kinase 1)
- PTPRN2 (protein tyrosine phosphatase receptor type N2)
- KTN1 (kinectin 1)
- CSNK1A1 (casein kinase 1 alpha 1)
- PA2G4 (proliferation-associated 2G4)
- RPS19 (ribosomal protein S19)
- NPM1 (nucleophosmin 1)
- PTGES3 (prostaglandin E synthase 3)
- CHD1 (chromodomain helicase DNA binding protein 1)
- MIS18BP1 (MIS18 binding protein 1)
- TOP2A (DNA topoisomerase II alpha)
- ADAM17 (ADAM metallopeptidase domain 17)
- PPME1 (protein phosphatase methylesterase 1)
- RPL5 (ribosomal protein L5)
- RPLP1 (ribosomal protein lateral stalk subunit P1)
- POTEF (POTE ankyrin domain family member F)
- TANC2 (tetratricopeptide repeat, ankyrin repeat and coiled-coil containing 2)
- RPL26 (ribosomal protein L26)
- EIF2S2 (eukaryotic translation initiation factor 2 subunit beta)
- AP1S3 (adaptor related protein complex 1 subunit sigma 3)
- TMEM41B (transmembrane protein 41B)
- BIRC2 (baculoviral IAP repeat containing 2)
- RPL8 (ribosomal protein L8)
- BNIP3L (BCL2 interacting protein 3 like)
- EEF2 (eukaryotic translation elongation factor 2)
- MYPN (myopalladin)
- ESYT2 (extended synaptotagmin 2)
- RPS27 (ribosomal protein S27)
- PHLDA1 (pleckstrin homology like domain family A member 1)
- RPS15 (ribosomal protein S15)
- RPL37A (ribosomal protein L37a)
- PFDN2 (prefoldin subunit 2)
- TAX1BP1 (Tax1 binding protein 1)
- CCL20 (C-C motif chemokine ligand 20)
- EIF5B (eukaryotic translation initiation factor 5B)
- EIF1 (eukaryotic translation initiation factor 1)
- DOCK5 (dedicator of cytokinesis 5)
- SET (SET nuclear proto-oncogene)
- RPLP2 (ribosomal protein lateral stalk subunit P2)
- AGFG1 (ArfGAP with FG repeats 1)
- HIPK1 (homeodomain interacting protein kinase 1)
- KIF5B (kinesin family member 5B)
- RPL27 (ribosomal protein L27)
- P4HA1 (prolyl 4-hydroxylase subunit alpha 1)
- TFPI (tissue factor pathway inhibitor)
- ARL13B (ARF like GTPase 13B)
- CAPZA1 (capping actin protein of muscle Z-line subunit alpha 1)
- RPS4X (ribosomal protein S4 X-linked)
- RPL9 (ribosomal protein L9)
- SLC38A2 (solute carrier family 38 member 2)
- KPNB1 (karyopherin subunit beta 1)
- ACTG1 (actin gamma 1)
- CCT4 (chaperonin containing TCP1 subunit 4)
- NSD2 (nuclear receptor binding SET domain protein 2)
- RPL37 (ribosomal protein L37)
- DDX50 (DExD-box helicase 50)
- ATAD2 (ATPase family AAA domain containing 2)
- DDX18 (DEAD-box helicase 18)
- RPL17-C18orf32 (RPL17-C18orf32 readthrough)
- BZW2 (basic leucine zipper and W2 domains 2)
- ROCK2 (Rho associated coiled-coil containing protein kinase 2)
- TPI1 (triosephosphate isomerase 1)
- TIPARP (TCDD inducible poly(ADP-ribose) polymerase)
- EIF4A2 (eukaryotic translation initiation factor 4A2)

Decreased expression (100):
- THSD4 (thrombospondin type 1 domain containing 4)
- RAD51B (RAD51 paralog B)
- AFF3 (ALF transcription elongation factor 3)
- SMAD3 (SMAD family member 3)
- KCNMA1 (potassium calcium-activated channel subfamily M alpha 1)
- STAT1 (signal transducer and activator of transcription 1)
- HSPA5 (heat shock protein family A (Hsp70) member 5)
- EIF2AK2 (eukaryotic translation initiation factor 2 alpha kinase 2)
- EXOC4 (exocyst complex component 4)
- TAS2R14 (taste 2 receptor member 14)
- ERC1 (ELKS/RAB6-interacting/CAST family member 1)
- ATXN1 (ataxin 1)
- FNDC3B (fibronectin type III domain containing 3B)
- PARP14 (poly(ADP-ribose) polymerase family member 14)
- ADAR (adenosine deaminase RNA specific)
- TRIO (trio Rho guanine nucleotide exchange factor)
- UBE2H (ubiquitin conjugating enzyme E2 H)
- SHANK2 (SH3 and multiple ankyrin repeat domains 2)
- NCOA7 (nuclear receptor coactivator 7)
- RNF213 (ring finger protein 213)
- VCL (vinculin)
- RIMS2 (regulating synaptic membrane exocytosis 2)
- PNPT1 (polyribonucleotide nucleotidyltransferase 1)
- OSMR (oncostatin M receptor)
- GNB1 (G protein subunit beta 1)
- NF1 (neurofibromin 1)
- ZFAND3 (zinc finger AN1-type containing 3)
- FMNL2 (formin like 2)
- ITPR2 (inositol 1,4,5-trisphosphate receptor type 2)
- AHNAK (AHNAK nucleoprotein)
- ASAP1 (ArfGAP with SH3 domain, ankyrin repeat and PH domain 1)
- EML4 (EMAP like 4)
- EXT1 (exostosin glycosyltransferase 1)
- IGF1R (insulin like growth factor 1 receptor)
- PHLDB2 (pleckstrin homology like domain family B member 2)
- MACF1 (microtubule actin crosslinking factor 1)
- EGFR (epidermal growth factor receptor)
- SMYD3 (SET and MYND domain containing 3)
- HNRNPA2B1 (heterogeneous nuclear ribonucleoprotein A2/B1)
- PYGL (glycogen phosphorylase L)
- RIGI (RNA sensor RIG-I)
- CDK17 (cyclin dependent kinase 17)
- KDM2A (lysine demethylase 2A)
- PRKCE (protein kinase C epsilon)
- NABP1 (nucleic acid binding protein 1)
- ETV6 (ETS variant transcription factor 6)
- EHBP1 (EH domain binding protein 1)
- ZNFX1 (zinc finger NFX1-type containing 1)
- PPP6R3 (protein phosphatase 6 regulatory subunit 3)
- DCUN1D4 (defective in cullin neddylation 1 domain containing 4)
- PRH1 (proline rich protein HaeIII subfamily 1)
- RICTOR (RPTOR independent companion of MTOR complex 2)
- ZCCHC7 (zinc finger CCHC-type containing 7)
- RYR3 (ryanodine receptor 3)
- IMMP2L (inner mitochondrial membrane peptidase subunit 2)
- PPFIBP1 (PPFIB scaffold protein 1)
- CUX1 (cut like homeobox 1)
- PTK2 (protein tyrosine kinase 2)
- APP (amyloid beta precursor protein)
- ACTN1 (actinin alpha 1)
- ZBTB20 (zinc finger and BTB domain containing 20)
- ATG7 (autophagy related 7)
- RERE (arginine-glutamic acid dipeptide repeats)
- HSP90B1 (heat shock protein 90 beta family member 1)
- CDKAL1 (CDKAL1 threonylcarbamoyladenosine tRNA methylthiotransferase)
- CACNA2D1 (calcium voltage-gated channel auxiliary subunit alpha2delta 1)
- HMGA2 (high mobility group AT-hook 2)
- AEBP2 (AE binding protein 2)
- DENND5B (DENN domain containing 5B)
- NHS (NHS actin remodeling regulator)
- ZC3HAV1 (zinc finger CCCH-type containing, antiviral 1)
- FBXO11 (F-box protein 11)
- NTSR1 (neurotensin receptor 1)
- RAB7A (RAB7A, member RAS oncogene family)
- ARB2A (ARB2 cotranscriptional regulator A)
- PLSCR1 (phospholipid scramblase 1)
- BBX (BBX high mobility group box domain containing)
- ZMYND8 (zinc finger MYND-type containing 8)
- FAF1 (Fas associated factor 1)
- THOC2 (THO complex subunit 2)
- BABAM2 (BRISC and BRCA1 A complex member 2)
- NBEAL1 (neurobeachin like 1)
- PRRC2B (proline rich coiled-coil 2B)
- TRIP12 (thyroid hormone receptor interactor 12)
- NCOR1 (nuclear receptor corepressor 1)
- SRGAP1 (SLIT-ROBO Rho GTPase activating protein 1)
- YAP1 (Yes1 associated transcriptional regulator)
- BCAS3 (BCAS3 microtubule associated cell migration factor)
- KCNQ5 (potassium voltage-gated channel subfamily Q member 5)
- PHF21A (PHD finger protein 21A)
- ICAM1 (intercellular adhesion molecule 1)
- CALD1 (caldesmon 1)
- PMP22 (peripheral myelin protein 22)
- GPATCH2L (G-patch domain containing 2 like)
- CDK13 (cyclin dependent kinase 13)
- ST3GAL3 (ST3 beta-galactoside alpha-2,3-sialyltransferase 3)
- SAMD4A (sterile alpha motif domain containing 4A)
- RASSF8 (Ras association domain family member 8)
- MTA3 (metastasis associated 1 family member 3)
- IFIH1 (interferon induced with helicase C domain 1)
